Organism: Mus musculus
Source: Enrichr library RNAseq Automatic GEO Signatures Mouse
Set type: genes differentially expressed between conditions of a GEO RNA-seq study

Up-regulated or higher (250):
1500009L16Rik, 4930486L24Rik, 4933427D14Rik, Aak1, Acap1, Acot7, Actn2, Adgrl1, Adora2a, Aebp2, Ahcy, AI467606, Aopep, Ap3s1-ps1, Apol7e, Art2b, Ass1, Atp10a, Atxn1, B3gnt2, Baiap3, Batf, Bcl11b, Bdh1, Bicdl1,
Camk4, Capn2, Carmil2, Cchcr1, Cd2, Cd226, Cd247, Cd27, Cd28, Cd3d, Cd3e, Cd3g, Cd5, Cd6, Cd96, Cdc25b, Cdca4, Cdk6, Celsr1, Chst2, Cibar1, Crmp1, Cst7, Ctla4, Ctsw,
Cwc22, Cxcr3, Cxcr6, Cysltr2, Dcaf15, Dclk2, Dcun1d4, Def6, Dnah8, Dok2, Edaradd, Ehd3, Eif3s6-ps4, Emp1, Entpd5, Esyt1, Ets1, F2rl3, Fam169b, Fam78a, Fas, Fcho1, Fgf13, Fkbp3, Furin,
Fyn, Gfi1, Gimap1, Gimap3, Gimap4, Gimap5, Gimap6, Gimap7, Gimap8, Gimap9, Glipr2, Gm11868, GM13225, Gm14288, Gm3500, Gm43064, Gm45062, Gm5559, Gm6741, Gm8369, Gpr174, Gramd2b, Grap, Grap2, H2-Q6,
H2-Q7, H2-T10, Hmgb1-ps3, Hopx, Idh3a, Ifng, Igf2r, Il12rb1, Il18r1, Il27ra, Il2rb, Inpp1, Inpp4b, Itgb7, Itk, Itpkb, Jak3, Jakmip1, Kbtbd11, Kcna3, Kcnab2, Kcnk5, Kcnn4, Kif5c, Lancl3,
Lat, Lax1, Lck, Lgals1, Lime1, Limk2, Lpxn, Lrba, Ly6a, Ly6g5b, Map4k1, Me3, Miga1, Mphosph9, Ms4a4b, Ms4a6b, Msi2, Ncald, Neb, Nlrc3, Notch1, Nt5c3b, Nup210, Nxpe3, Osbpl3,
Pced1b, Pdcd1, Pde3b, Pfkp, Ggt1, Pglyrp2, Phgdh, Pkp3, Plcg1, Plcxd2, Podnl1, Ppm1j, Ppp1r16b, Prkca, Prkcq, Prrc2b, Prss16, Ptpn7, Ptprcap, Rab19, Rab39b, Rbl2, Rinl, Rnf43, Rora,
RP24-447D19.2, Rrp1b, Rtel1, S100a10, S1pr1, S1pr4, Sacs, Sdcbp2, Septin1, Sh2d1a, Sh2d2a, Sh3kbp1, Sidt1, Sit1, Skap1, Sla2, Slain1, Slamf1, Slc1a5, Slc28a2, Slc2a4rg-ps, Slc35g1, Smarce1-ps1, Sms, Snai3,
Sntb1, Sntb2, Spata13, Spn, Spsb3, Stat4, Stk26, Syt11, Sytl2, Sytl3, Tbc1d10c, Tesc, Themis, Thy1, Tmc8, Tmed2b, Tnfaip8l1, Tnfrsf4, Tnfsf10, Tnik, Tpm3-rs7, Trac, Trav12-1, Trav12n-3, Trav13n-3,
Trav14-3, Trav16d-dv11, Trav7d-2, Trav7n-6, Trav9-4, Trbc1, Trbc2, Trbv13-3, Trbv5, Trim59, Trp53i11, Ttc39c, Tyro3, Ubash3a, Unc119b, Unc5cl, Unkl, Vcp-rs, Xrcc5, Zap70, Zbtb25, Zdhhc18, Zdhhc2, Zfp280b, Zmat3

Down-regulated or lower (250):
6430548M08Rik, AB124611, Abca1, Abcc3, Abcc5, Abcg1, Abhd12, Abl1, Ace, Acer3, Acp2, Acsf2, Actn1, Adam22, Adgrg5, Adrb1, Adrb2, Ajm1, Ampd3, Hap1, Aph1b, Apobec1, Apoc2l, Arap1, Arap3,
Por, Arhgap17, Arhgap39, Arhgef37, Atp13a2, Atp1a3, Atp6v0b, B4galt4, Bcl9, Bmpr2, Bst1, C5ar1, C9orf72, Ccl6, Ccl9, Ccr1, Cd22, Cd2ap, Cd33, Cebpb, Cebpd, Cela1, Cerk, Cfh, Clec4d,
Col11a2, Cpq, Creb3l2, Crip2, Csf3r, Ctns, Cxcl2, Cxcr2, Cyb5r1, Cyp4f18, Dbn1, Deptor, Dgki, Dlg2, Dmxl2, Dnajb14, Dok3, Dpep2, Dram2, Dse, Dusp16, Dusp3, Ece1, Eif4ebp1, Emilin2,
Erlin2, Etv5, Fam234a, Fam43a, Fblim1, Fbrsl1, Fhod1, Filip1l, Flt1, Fosl2, Frmd4b, Fzd7, Gaa, Gab2, Gabarapl1, Galc, Gcnt2, Gcsam, Ggt5, Glul, Gm12689, Gm13394, Gna12, Gnaq, Gpr141b,
Gpr34, Gpr65, Gtf2ird1, Gzma, H2ac25, Hdc, Hsd17b11, Htra3, Ier3, Ifitm2, Ifngr2, Igf1r, Igsf8, Il13ra1, Il1b, Il6ra, Itprid2, Kcnj2, Kdm6b, Klf4, Klhl18, Klhl5, Klra9, Laptm4a, Lima1,
Lipa, Lmbrd2, Man1c1, Marveld1, Mcfd2, Mef2a, Mgl2, Mgrn1, Mib2, Mical3, Mmp8, Mmp9, Mroh7, Msrb1, Mxd1, Myadm, Myo9a, Naaa, Naga, Nagk, Naglu, Naip5, Naip6, Neurl3, Nfe2l2,
Ninj1, Nlrp1b, Notch2, Notch4, Npc1, Nptxr, Nr4a1, Nuak1, Osgin1, P3h2, Pam16l, Paox, Parp8, Pbx1, Pctp, Pde8a, Pde8b, Pdxk, Pgap1, Pianp, Pira1, Pisd, Pld3, Plekhm2, Plod1,
Plod3, Plpbp, Plxna1, Pou2f2, Pparg, Ppfibp2, Ppp1r12b, Ppt1, Ppt2, Ptk2, Tns1, Rab31, Ralb, Rara, Rasgrp4, Rcn3, Rims3, Rnf149, Rras, Rreb1, Rspo1, Rxra, Sbf2, Scnn1a, Sell,
Sema6d, Serpinb6a, Sh2b3, Sh3bgrl2, Sipa1l2, Sipa1l3, Slc12a2, Slc15a3, Slc35f6, Slc43a2, Slc45a3, Slc7a2, Slfn4, Slfn5, Slit1, Slpi, Snap23, Sowahc, Ssh3, St8sia6, Stard5, Sulf2, Tgfbr1, Tgif1, Ticam2,
Timp2, Tirap, Tmbim1, Tmem176b, Tmem273, Tmem65, Tpcn2, Tpp1, Tppp3, Treml6, Trim47, Trio, Tspan13, Ttyh3, Ugt1a7c, Vat1, Vcan, Vill, Wdr41, Zdhhc9, Zeb2, Zfp703, Zfp710, Zfp90, Zfyve9

Set: Cd4 Colitic Erαfl Fl GSE107284 1
Study: GSE107284
